Gene set: CPC014 MCF7 24H-t3205-10.0
Species: Homo sapiens
Database: Enrichr library LINCS L1000 Chem Pert
Set type: genes differentially expressed after treatment with a drug or compound
Resource: https://clue.io/

Up-regulated or higher (93):
- PRKG1 (protein kinase cGMP-dependent 1)
- ZXDB (zinc finger X-linked duplicated B)
- KRIT1 (KRIT1 ankyrin repeat containing)
- ZXDC (ZXD family zinc finger C)
- ITGB5 (integrin subunit beta 5)
- TP53BP1 (tumor protein p53 binding protein 1)
- ZBTB24 (zinc finger and BTB domain containing 24)
- HACL2 (2-hydroxyacyl-CoA lyase 2)
- IL12A (interleukin 12A)
- UCP3 (uncoupling protein 3)
- PPIA (peptidylprolyl isomerase A)
- RPA1 (replication protein A1)
- NRIP3 (nuclear receptor interacting protein 3)
- IL15 (interleukin 15)
- CTTN (cortactin)
- XK (X-linked Kx blood group antigen, Kell and VPS13A binding protein)
- ZWINT (ZW10 interacting kinetochore protein)
- CAST (calpastatin)
- LDLRAP1 (low density lipoprotein receptor adaptor protein 1)
- SYNRG (synergin gamma)
- PTPN21 (protein tyrosine phosphatase non-receptor type 21)
- HUS1 (HUS1 checkpoint clamp component)
- CDC14B (cell division cycle 14B)
- GUF1 (GTP binding elongation factor GUF1)
- POU3F2 (POU class 3 homeobox 2)
- ATP2C1 (ATPase secretory pathway Ca2+ transporting 1)
- COCH (cochlin)
- AKT1 (AKT serine/threonine kinase 1)
- NCR3 (natural cytotoxicity triggering receptor 3)
- TMEM230 (transmembrane protein 230)
- TANC2 (tetratricopeptide repeat, ankyrin repeat and coiled-coil containing 2)
- RREB1 (ras responsive element binding protein 1)
- KAT8 (lysine acetyltransferase 8)
- ATN1 (atrophin 1)
- EAF2 (ELL associated factor 2)
- ZWILCH (zwilch kinetochore protein)
- PATJ (PATJ crumbs cell polarity complex component)
- NPEPL1 (aminopeptidase like 1)
- APMAP (adipocyte plasma membrane associated protein)
- EPHX2 (epoxide hydrolase 2)
- IBTK (inhibitor of Bruton tyrosine kinase)
- ENSA (endosulfine alpha)
- ITGB3 (integrin subunit beta 3)
- GABPB1 (GA binding protein transcription factor subunit beta 1)
- FBXO9 (F-box protein 9)
- KRT31 (keratin 31)
- NPHS1 (NPHS1 adhesion molecule, nephrin)
- APIP (APAF1 interacting protein)
- L1CAM (L1 cell adhesion molecule)
- NRP1 (neuropilin 1)
- ITGB1 (integrin subunit beta 1)
- TALDO1 (transaldolase 1)
- CNOT6 (CCR4-NOT transcription complex subunit 6)
- MAP4K5 (mitogen-activated protein kinase kinase kinase kinase 5)
- PRNP (prion protein (Kanno blood group))
- ADGRE5 (adhesion G protein-coupled receptor E5)
- RECK (reversion inducing cysteine rich protein with kazal motifs)
- PLCE1 (phospholipase C epsilon 1)
- ZSWIM1 (zinc finger SWIM-type containing 1)
- NBR1 (NBR1 autophagy cargo receptor)
- TG (thyroglobulin)
- MAP2K2 (mitogen-activated protein kinase kinase 2)
- EPCAM (epithelial cell adhesion molecule)
- HBB (hemoglobin subunit beta)
- CRIPT (CXXC repeat containing interactor of PDZ3 domain)
- PLP2 (proteolipid protein 2)
- CDK10 (cyclin dependent kinase 10)
- HLA-DRA (major histocompatibility complex, class II, DR alpha)
- IQGAP1 (IQ motif containing GTPase activating protein 1)
- PNOC (prepronociceptin)
- HNRNPA3 (heterogeneous nuclear ribonucleoprotein A3)
- CEP68 (centrosomal protein 68)
- MT1G (metallothionein 1G)
- KCTD7 (potassium channel tetramerization domain containing 7)
- NOX1 (NADPH oxidase 1)
- ARID4B (AT-rich interaction domain 4B)
- MSX1 (msh homeobox 1)
- NR2E3 (nuclear receptor subfamily 2 group E member 3)
- ITGA4 (integrin subunit alpha 4)
- YRDC (yrdC N6-threonylcarbamoyltransferase domain containing)
- PGAM1 (phosphoglycerate mutase 1)
- TNFAIP8 (TNF alpha induced protein 8)
- KIF15 (kinesin family member 15)
- IER3 (immediate early response 3)
- REEP4 (receptor accessory protein 4)
- HUNK (hormonally up-regulated Neu-associated kinase)
- TBC1D1 (TBC1 domain family member 1)
- PPP1R9A (protein phosphatase 1 regulatory subunit 9A)
- PCMT1 (protein-L-isoaspartate (D-aspartate) O-methyltransferase)
- PRR14 (proline rich 14)
- MEIS3P1 (Meis homeobox 3 pseudogene 1)
- PPFIBP2 (PPFIB scaffold protein 2)
- DICER1 (dicer 1, ribonuclease III)

Down-regulated or lower (49):
- ABCF3 (ATP binding cassette subfamily F member 3)
- ACTC1 (actin alpha cardiac muscle 1)
- ALDH6A1 (aldehyde dehydrogenase 6 family member A1)
- ANKRA2 (ankyrin repeat family A member 2)
- APOC4 (apolipoprotein C4)
- APOD (apolipoprotein D)
- ARHGAP25 (Rho GTPase activating protein 25)
- ARRB2 (arrestin beta 2)
- ASGR2 (asialoglycoprotein receptor 2)
- ASH1L (ASH1 like histone lysine methyltransferase)
- BAHD1 (bromo adjacent homology domain containing 1)
- BRCA2 (BRCA2 DNA repair associated)
- BTC (betacellulin)
- BTG3 (BTG anti-proliferation factor 3)
- C6orf47 (chromosome 6 open reading frame 47)
- C6orf62 (chromosome 6 open reading frame 62)
- CACFD1 (calcium channel flower domain containing 1)
- CAPNS1 (calpain small subunit 1)
- CLDN5 (claudin 5)
- CRLF3 (cytokine receptor like factor 3)
- DAP (death associated protein)
- DENR (density regulated re-initiation and release factor)
- DIP2A (DIP2 acetate--CoA ligase A)
- DNAJC4 (DnaJ heat shock protein family (Hsp40) member C4)
- DPY19L2P2 (DPY19L2 pseudogene 2)
- DYNLL1 (dynein light chain LC8-type 1)
- EGR1 (early growth response 1)
- ESS2 (ess-2 spliceosome associated protein)
- FBRS (fibrosin)
- FEZ2 (fasciculation and elongation protein zeta 2)
- FRZB (frizzled related protein)
- GFI1B (growth factor independent 1B transcriptional repressor)
- GYPA (glycophorin A (MNS blood group))
- HAGH (hydroxyacylglutathione hydrolase)
- HCG4 (HLA complex group 4)
- HEMK1 (HemK methyltransferase 1, mitochondrial release factors N(5)-glutamine)
- HLTF (helicase like transcription factor)
- KNOP1 (lysine rich nucleolar protein 1)
- NALF2 (NALCN channel auxiliary factor 2)
- NFIL3 (nuclear factor, interleukin 3 regulated)
- NOSIP (nitric oxide synthase interacting protein)
- OXA1L (OXA1L mitochondrial inner membrane insertase)
- PHGDH (phosphoglycerate dehydrogenase)
- RAB27A (RAB27A, member RAS oncogene family)
- RRN3 (RNA polymerase I transcription factor RRN3)
- SATB1 (SATB homeobox 1)
- ST3GAL5 (ST3 beta-galactoside alpha-2,3-sialyltransferase 5)
- TFDP1 (transcription factor Dp-1)
- WIPF2 (WAS/WASL interacting protein family member 2)
